# POLR2B

Organism: Homo sapiens
Source: Harmonizome dataset CM4AI KOLF21J CRISPRi Gene Perturbation Atlas
Set type: gene perturbation
Association: gene-gene perturbation associations by differential expression of gene A following perturbation of gene B
Measurement: gene expression by RNA-seq

polymerase (RNA) II (DNA directed) polypeptide B, 140kDa. This gene encodes the second largest subunit of RNA polymerase II (Pol II), a DNA-dependent RNA polymerase that catalyzes the transcription of DNA into precursors of mRNA, snRNA and microRNA. This subunit and the largest subunit form opposite sides of the center cleft of Pol II. Deletion of the flap loop region of this subunit results in a decrease in the rate of transcriptional elongation. Alternative splicing results in multiple transcript variants. [provided by RefSeq, Dec 2014] (NCBI Entrez Gene Database, 5431)

Increased expression (317):
SACK1A, REEP4, RNF103, TGFB3, AMDHD1, ANXA8, OR6A2, SCN1B, FKBP6, EFNA3, MEF2C, IL17RC, KLHDC9, ZNF747, PI15, FRZB, IZUMO2, CAPN11, CCDC81, CDKN2D, H3C1, NEMP2, PCSK9, PTCHD4, MATCAP2,
CHMP4C, NOTCH4, CHRNB4, PAQR9, PHETA1, FAM181B, HPCA, MEF2A, FAM90A1, MTTP, CSMD3, CCL5, PDZD9, IRAK2, LYST, RNF43, THSD1, SLC26A7, GJB7, NIPSNAP3B, ACTG2, CELF6, CYTIP, PLIN5, AKR1C2,
AIPL1, MYRF, KLLN, SACK1E, TNC, SLC25A20, B3GALT2, CACNB3, RAB24, NOC4L, F2, OC90, PLEKHM1, NUDT18, NPIPA5, GNRHR, GPR101, ADAMTSL4, GCKR, PRDM12, NPY5R, TRPC5OS, GABRA1, LBP, SFXN3,
GYPB, TGFBI, MMP21, DAAM2, RET, PTGFR, ARHGEF25, NPR1, LINC02798, CCER2, PLN, SCN4B, FMO1, SLC2A7, MUSTN1, LPIN3, DECR2, ACSL1, SAG, FOXC2, ARMC5, RASD2, SPATA20, CAPN5, ZNF70,
MISP3, C20orf204, H3C14, CBY2, TERB1, STPG4, DNAI3, TMEM121B, PTGR3, SMIM29, INKA1, SMIM38, SMIM36, FAAP100, MYORG, LY6K, PXDC1, DMP1, WSCD2, ACOT6, SCARA5, TAS2R4, PIGZ, GJA4, SLFN11,
ZNF285, ABCC9, GRHL3, SLC5A4, FAM167A, ADAMTS9, CRLF2, ZSWIM1, FPGT, MGLL, GTSF1, EXOC3L2, CRACR2A, NPFF, PIWIL2, AWAT1, TLR1, IL5, ZNF572, HCN3, CATSPER4, LDHAL6A, AXDND1, WDR87, PLEKHS1,
IGFBP7, RFX8, SYPL2, ERICH5, ERICH6, GHDC, OR56A4, GABRB1, DDX60, CST1, TCEANC, TYMP, DNAJB13, TMEM132D, SMIM22, SLC25A30, PMP2, MYLK4, BAIAP3, EFCAB5, CFAP126, TMEM102, CYTH4, MOS, HSD11B1,
FNDC5, ZDHHC11B, KLHDC8A, B4GALNT1, RHBDL1, TRIM58, IRGM, EPGN, DRD3, INPP4B, FBXO43, ZCCHC18, PCDHGA3, XK, HELQ, CCDC184, CYS1, CFAP47, TSLP, SLC9B1, GDPD3, SMIM10, RBM24, CDHR4, TIGD2,
KLF4, RBM20, MSR1, TMEM204, TPSB2, TEKT3, SPAG1, NPR3, MAFA, FXYD2, PSD4, APCDD1, TRIM8, WNK4, SLIT1, NRG2, UNC5A, ZNF641, SGMS2, GRM6, NPY2R, UFSP1, SLC10A6, GCNT7, RAMP1,
BLOC1S3, CCDC175, ACRBP, ZNF562, PROM2, LXN, SLC36A2, ADRA2C, TMEM81, SCTR, TMEM86B, VWC2, FSTL3, GPR149, ZNF536, PXT1, SCN3B, AOC3, MMAA, MAGEL2, NMBR, TCF21, SPATA18, SLC28A1, LRRC39,
EFEMP2, CEACAM20, WNT9A, PPP1R27, ZFYVE16, NELL1, SAP25, ETV3L, HSPB8, TMEM87B, SMIM10L1, ACSF2, SLC44A1, PLAAT1, GRK5, TMEM120A, DGKE, RPL28, NFKBIZ, ADH4, ROBO3, DCDC2B, CDH12, LSG1, RABEPK,
SHISA4, WBP1L, RABGAP1, MYO1D, ZNF665, ACBD3, RBM34, CAPN12, INSC, ZNF274, RPL13, DCLRE1B, OSBPL2, TRIM2, DDX50, CZIB, AMFR, PELP1, RDX, DIAPH2, BICRAL, COMMD7, SPSB3, NCKAP5, SERPINI1,
MAPKBP1, EFTUD2, MRPL1, ENTREP3, STK35, POLR2D, TIA1, ATP11A, TRIT1, CR1L, WDR76, ATL1, GRM3, CHERP, COL5A1, CUZD1, CYSTM1

Decreased expression (145):
NBPF9, ZC3H6, MAFK, MID2, MYRFL, FRMPD3, B4GAT1, ZNF687, TRAF6, MON1A, TMEM107, VMAC, RUFY2, MFSD2B, BYSL, CLN5, ACSM3, CUL9, SCN1A, COL5A3, CYP2J2, UBC, METTL18, SLC25A48, COLGALT2,
GSTM3, RFESD, FGD3, DDR2, RIT2, MYOM1, PIGO, TCP11L2, AAK1, CR1, SPTSSB, CDK5R1, SNX21, GFRA1, CREG1, BAIAP2L2, H4C9, C1orf74, PRELID3A, ARAF, COL24A1, KCTD21, TMEM265, GRAMD2A, NPIPB2,
TSLIG3C, TAP1, ZNF570, HS3ST1, HEYL, TRMT2A, SAMD15, VASN, DYDC2, OSGEPL1, LZTR1, PCDHA11, CDK6, GGT1, PCDHB2, CPEB3, CCDC43, EIF4A1, RNF5, FUOM, SHARPIN, RAPGEF4, RABL3, FAM221A, WFDC2,
RTN4, PLEKHB2, WDR18, BNIP3, AFP, STXBP2, ANAPC10, NRG1, PLPPR2, RTEL1, IQANK1, ARHGAP42, LYAR, VMA12, C3orf52, PIP5KL1, KCTD13, BMAL1, NFU1, TDRD3, SKA2, IL1RAPL2, PROS1, TBPL1, PDIK1L,
AK7, RFXAP, IFT81, NDUFS6, FNTB, RNGTT, MUS81, SEC31A, CLEC2D, ZNF707, ZC2HC1C, PITPNM2, RHBDL2, RNF24, IKZF1, TMEM234, HEMK1, RAB32, ZNF79, TMEM255B, SFPQ, FCF1, SCHIP1, FASTK, YARS2,
RNF141, LNX1, ZNF432, CCDC24, STK4, PSMC6, ABLIM1, B4GALT5, BRMS1, ATPAF2, PPIL1, MCAT, ANKRD13D, TRPC1, BCL7A, RPL26L1, FXYD5, ST8SIA2, HACE1, TRAIP
